Set: Entrectinib_HS-578T
Species: Homo sapiens
Database: Harmonizome dataset Tahoe Therapeutics Tahoe 100M Perturbation Atlas
Description: Entrectinib perturbation in HS-578T cell line (Tahoe Therapeutics)
Set type: drug perturbation
Association: gene-drug perturbation associations by differential expression of gene following drug perturbation
Measurement: gene expression by RNA-seq

Increased expression (100):
- FN1 (fibronectin 1)
- COL6A3 (collagen type VI alpha 3 chain)
- MYH9 (myosin heavy chain 9)
- CD44 (CD44 molecule (IN blood group))
- PLOD2 (procollagen-lysine,2-oxoglutarate 5-dioxygenase 2)
- ITGA2 (integrin subunit alpha 2)
- COL1A1 (collagen type I alpha 1 chain)
- TRIO (trio Rho guanine nucleotide exchange factor)
- STC1 (stanniocalcin 1)
- MICAL2 (microtubule associated monooxygenase, calponin and LIM domain containing 2)
- FTH1 (ferritin heavy chain 1)
- NKAIN3 (sodium/potassium transporting ATPase interacting 3)
- LAMC1 (laminin subunit gamma 1)
- CDH13 (cadherin 13)
- COL5A1 (collagen type V alpha 1 chain)
- PSD3 (pleckstrin and Sec7 domain containing 3)
- HMGA2 (high mobility group AT-hook 2)
- EXT1 (exostosin glycosyltransferase 1)
- MTSS1 (MTSS I-BAR domain containing 1)
- FBN1 (fibrillin 1)
- ECE1 (endothelin converting enzyme 1)
- DPYSL3 (dihydropyrimidinase like 3)
- LOXL2 (lysyl oxidase like 2)
- FAT1 (FAT atypical cadherin 1)
- KLF7 (KLF transcription factor 7)
- ERRFI1 (ERBB receptor feedback inhibitor 1)
- SLC5A3 (solute carrier family 5 member 3)
- DCBLD2 (discoidin, CUB and LCCL domain containing 2)
- ST3GAL1 (ST3 beta-galactoside alpha-2,3-sialyltransferase 1)
- WWTR1 (WW domain containing transcription regulator 1)
- SMAD3 (SMAD family member 3)
- VCAN (versican)
- MAP1B (microtubule associated protein 1B)
- PPFIBP1 (PPFIB scaffold protein 1)
- GLIS3 (GLIS family zinc finger 3)
- H1-0 (H1.0 linker histone)
- PALM2AKAP2 (PALM2 and AKAP2 fusion)
- NAV1 (neuron navigator 1)
- SPTBN1 (spectrin beta, non-erythrocytic 1)
- CLIC4 (CLIC family member 4)
- PRELID2 (PRELI domain containing 2)
- BHLHE40 (basic helix-loop-helix family member e40)
- DOCK5 (dedicator of cytokinesis 5)
- HAS2 (hyaluronan synthase 2)
- EFNA5 (ephrin A5)
- PLEC (plectin)
- VCL (vinculin)
- RUNX1 (RUNX family transcription factor 1)
- ZBTB38 (zinc finger and BTB domain containing 38)
- ELL2 (elongation factor for RNA polymerase II 2)
- PDLIM5 (PDZ and LIM domain 5)
- NAV2 (neuron navigator 2)
- ABLIM3 (actin binding LIM protein family member 3)
- ATXN1 (ataxin 1)
- DST (dystonin)
- RASA2 (RAS p21 protein activator 2)
- LHFPL2 (LHFPL tetraspan subfamily member 2)
- LTBP1 (latent transforming growth factor beta binding protein 1)
- AHNAK (AHNAK nucleoprotein)
- SLC22A23 (solute carrier family 22 member 23)
- DSPP (dentin sialophosphoprotein)
- SLC4A7 (solute carrier family 4 member 7)
- ADAM12 (ADAM metallopeptidase domain 12)
- ADAM19 (ADAM metallopeptidase domain 19)
- MAGI2 (membrane associated guanylate kinase, WW and PDZ domain containing 2)
- EIF4H (eukaryotic translation initiation factor 4H)
- TFPI (tissue factor pathway inhibitor)
- MSN (moesin)
- ZEB2 (zinc finger E-box binding homeobox 2)
- NRIP1 (nuclear receptor interacting protein 1)
- HIVEP2 (HIVEP zinc finger 2)
- KIAA1217 (KIAA1217)
- SH3PXD2B (SH3 and PX domains 2B)
- SIPA1L3 (signal induced proliferation associated 1 like 3)
- AGAP1 (ArfGAP with GTPase domain, ankyrin repeat and PH domain 1)
- VEGFC (vascular endothelial growth factor C)
- RASA3 (RAS p21 protein activator 3)
- COL7A1 (collagen type VII alpha 1 chain)
- FER (FER tyrosine kinase)
- MYO10 (myosin X)
- GFPT2 (glutamine--fructose-6-phosphate transaminase 2)
- PPIA (peptidylprolyl isomerase A)
- PTPN1 (protein tyrosine phosphatase non-receptor type 1)
- SPTAN1 (spectrin alpha, non-erythrocytic 1)
- FAM20C (FAM20C golgi associated secretory pathway kinase)
- NT5E (5'-nucleotidase ecto)
- HSPA8 (heat shock protein family A (Hsp70) member 8)
- SEPTIN9 (septin 9)
- RARB (retinoic acid receptor beta)
- ITGA5 (integrin subunit alpha 5)
- MKI67 (marker of proliferation Ki-67)
- RFX8 (regulatory factor X8)
- YEATS2 (YEATS domain containing 2)
- FBXL7 (F-box and leucine rich repeat protein 7)
- IGFBP7 (insulin like growth factor binding protein 7)
- LOX (lysyl oxidase)
- PHC2 (polyhomeotic homolog 2)
- RAI14 (retinoic acid induced 14)
- TNS1 (tensin 1)
- OSMR (oncostatin M receptor)

Decreased expression (100):
- NDRG1 (N-myc downstream regulated 1)
- VIM (vimentin)
- SPARC (secreted protein acidic and cysteine rich)
- TMSB10 (thymosin beta 10)
- GAPDH (glyceraldehyde-3-phosphate dehydrogenase)
- HSP90B1 (heat shock protein 90 beta family member 1)
- COL1A2 (collagen type I alpha 2 chain)
- TIMP3 (TIMP metallopeptidase inhibitor 3)
- PABPC1 (poly(A) binding protein cytoplasmic 1)
- RPS8 (ribosomal protein S8)
- FTL (ferritin light chain)
- PTMA (prothymosin alpha)
- MT2A (metallothionein 2A)
- RPS6 (ribosomal protein S6)
- RPL35A (ribosomal protein L35a)
- CADM1 (cell adhesion molecule 1)
- HSPA5 (heat shock protein family A (Hsp70) member 5)
- ENO1 (enolase 1)
- LDHA (lactate dehydrogenase A)
- TMEM158 (transmembrane protein 158)
- CALR (calreticulin)
- MARCKS (myristoylated alanine rich protein kinase C substrate)
- S100A9 (S100 calcium binding protein A9)
- ACTG1 (actin gamma 1)
- IER3 (immediate early response 3)
- RPL23 (ribosomal protein L23)
- EIF1 (eukaryotic translation initiation factor 1)
- PKM (pyruvate kinase M1/2)
- MTDH (metadherin)
- TPT1 (tumor protein, translationally-controlled 1)
- RPLP1 (ribosomal protein lateral stalk subunit P1)
- IGFBP3 (insulin like growth factor binding protein 3)
- CXCL8 (C-X-C motif chemokine ligand 8)
- ERO1A (endoplasmic reticulum oxidoreductase 1 alpha)
- WSB1 (WD repeat and SOCS box containing 1)
- RPL11 (ribosomal protein L11)
- GARS1 (glycyl-tRNA synthetase 1)
- S100A6 (S100 calcium binding protein A6)
- UBC (ubiquitin C)
- RPL37A (ribosomal protein L37a)
- P4HB (prolyl 4-hydroxylase subunit beta)
- DSTN (destrin, actin depolymerizing factor)
- RPL5 (ribosomal protein L5)
- RPS19 (ribosomal protein S19)
- RPL28 (ribosomal protein L28)
- RPL26 (ribosomal protein L26)
- GOLGA4 (golgin A4)
- CANX (calnexin)
- RPS3 (ribosomal protein S3)
- LGALS1 (galectin 1)
- B2M (beta-2-microglobulin)
- SEPTIN7 (septin 7)
- NAMPT (nicotinamide phosphoribosyltransferase)
- RPL8 (ribosomal protein L8)
- RPL19 (ribosomal protein L19)
- LMAN1 (lectin, mannose binding 1)
- HILPDA (hypoxia inducible lipid droplet associated)
- RPL30 (ribosomal protein L30)
- RACK1 (receptor for activated C kinase 1)
- LIMS1 (LIM zinc finger domain containing 1)
- CYB5R3 (cytochrome b5 reductase 3)
- RPLP0 (ribosomal protein lateral stalk subunit P0)
- RPLP2 (ribosomal protein lateral stalk subunit P2)
- RPS13 (ribosomal protein S13)
- HSPA9 (heat shock protein family A (Hsp70) member 9)
- RPL34 (ribosomal protein L34)
- UBR5 (ubiquitin protein ligase E3 component n-recognin 5)
- RPS25 (ribosomal protein S25)
- S100A10 (S100 calcium binding protein A10)
- HSP90AA1 (heat shock protein 90 alpha family class A member 1)
- HLA-B (major histocompatibility complex, class I, B)
- P4HA1 (prolyl 4-hydroxylase subunit alpha 1)
- RPS12 (ribosomal protein S12)
- RPS11 (ribosomal protein S11)
- FAM162A (family with sequence similarity 162 member A)
- TPM2 (tropomyosin 2)
- SLC39A14 (solute carrier family 39 member 14)
- TGFBI (transforming growth factor beta induced)
- UQCRB (ubiquinol-cytochrome c reductase binding protein)
- KCTD9 (potassium channel tetramerization domain containing 9)
- USP3 (ubiquitin specific peptidase 3)
- RPL12 (ribosomal protein L12)
- TRAM1 (translocation associated membrane protein 1)
- RAB1A (RAB1A, member RAS oncogene family)
- VDAC1 (voltage dependent anion channel 1)
- EEF2 (eukaryotic translation elongation factor 2)
- RPS24 (ribosomal protein S24)
- RPL9 (ribosomal protein L9)
- SPDYA (speedy/RINGO cell cycle regulator family member A)
- GNAS (GNAS complex locus)
- SPOCK1 (SPARC (osteonectin), cwcv and kazal like domains proteoglycan 1)
- ENO2 (enolase 2)
- RPL36 (ribosomal protein L36)
- ZFAND3 (zinc finger AN1-type containing 3)
- F3 (coagulation factor III, tissue factor)
- SERPINE1 (serpin family E member 1)
- ZC3HAV1 (zinc finger CCCH-type containing, antiviral 1)
- KCNMA1 (potassium calcium-activated channel subfamily M alpha 1)
- RPL31 (ribosomal protein L31)
- KHDRBS1 (KH RNA binding domain containing, signal transduction associated 1)
